Gene set: BRD-A25088322_-666_MCF7_24.0_h_10.0_um
Species: Homo sapiens
Database: Harmonizome dataset LINCS L1000 CMAP Signatures of Differentially Expressed Genes for Small Molecules
Set type: small molecule perturbation
Association: gene-small molecule associations by differential expression of gene following small molecule perturbation
Measurement: gene expression by L1000 assay

Increased expression (47):
1060P11.3, ABCB6, ABCC3, ABHD4, AKR1B10, AKR1C1, AKR1C2, ASS1, CD44, CES1, CFD, COCH, CXCL8, DKK1, DUSP4, DUSP5, ERBB2, FGF13, FLNA, G6PD, GABRE, GADD45A, GCLM, HMOX1, HTATIP2,
IL7R, KRT7, LYPD3, ME1, MXRA7, NEBL, NQO1, PHLDA2, PIR, RAP1GAP, RND3, S100P, SLC7A11, SMAD3, TALDO1, TGM2, TIMP1, TRIM16, TRIM29, TSKU, TXNRD1, UBR4

Decreased expression (41):
STMN1, GADD45B, TOP2A, ESR1, NREP, CILP, ADD3, RAD51C, PAN2, RBM3, GREB1, CEP55, RMND1, SFRP4, CALD1, COL3A1, CDK1, PLEKHJ1, NAT1, SELENOP, ADH5, LRIG1, IFITM2, VTCN1, H4C3,
KIF20A, HADH, GSTM3, MUC1, IFITM3, PDGFRL, DCPH1, NBPF10, EVL, CXCL12, WFDC2, COL1A2, HLF, TMEM14A, HOXC6, ISOC1
